# Hpv Rnaseh2A E7 E2F1 GSE113942 1

Organism: Homo sapiens
Source: Enrichr library RNAseq Automatic GEO Signatures Human
Set type: genes differentially expressed between conditions of a GEO RNA-seq study

Up-regulated or higher (250):
SPC24, CCNE1, DVL3, CDC25A, PLK1, SLC6A11, ULBP2, ENO1, PFKFB4, TRAIP, MCM2, RRM2, STRIP2, BHLHE40, PAK6, PTPRF, KRT17, ITGB6, SYNGR3, PLEK2, CHAF1A, NCAPH, CCNB2, NUP62, ZNF367,
E2F7, CENPO, MYH14, CDCA4, NSD2, LMNB2, BIRC5, SREBF1, KRT80, KLHL35, ITGB4, DNMT1, GINS2, NOTCH3, TCP11, ESPL1, WNT7B, SDC1, PSRC1, NDRG1, CDC20, FOXM1, PEDS1, WDR62, NECTIN1,
IGSF3, GFOD1, NEK2, CDKN2A, CDC25B, FEN1, POC1A, CCNF, SOWAHC, RNF19B, SYCP2, CEP170B, WDR76, BUB1B, SACK1H, MYO19, DHCR24, DTL, TP73, DUOXA1, GGH, BRME1, MST1R, EPPK1, UHRF1,
HROB, FOXA1, PRSS8, CENPP, ANXA8L1, IMPA2, EDN2, CDH24, RCC2, PRC1, HOXD11, CCNB1, TK1, FOXE1, KIF18B, OIP5, EPHX3, AURKA, C12orf56, PKMYT1, B3GNT5, SEMA4B, KIF2C, LRRC8A, MICALL1,
TCAM1P, TYRO3, ERVMER34-1, GPRIN1, NETO2, KIF20A, ASF1B, CDKN2B, SLC6A8, SGO1, MCM5, CIT, TRIP13, NMB, COLGALT1, LIG1, ANKRD9, MMP14, MFN2, CDK2, CDC25C, NECTIN4, UBE2C, UCK2, RECQL4,
PHGDH, VDR, CCDC85C, CDH3, CDT1, CDCA3, TUFT1, ZWINT, TROAP, IRF6, AJUBA, NHSL3, E2F2, GPC1, GSDMC, MELTF, KIF4A, RNASEH2A, TNS4, ARHGAP23, POLE, SLCO4A1, MID1, GINS1, CBX2,
RYR1, MCM7, POLA2, RAD54L, EXO1, LAMB3, MYBL2, RAPGEFL1, SERPINE1, E2F1, TRIM16, SDC4, NQO1, YBX2, KIFC1, GJB3, VEGFA, CELSR3, NCS1, CDKN1A, TENT5B, SLC20A2, GSS, PRR11, SUSD4,
PSMD2, ADAM15, DIAPH3, INAVA, NHSL1, CKMT1B, ITGA3, HK2, IFI27, TRIM29, CDCA8, TCF19, MT1X, CDCA5, ADH7, FANCA, TPX2, ORC1, SRC, CDC45, ALG1L1P, DONSON, TICRR, BRI3BP, PLEKHG4,
SFN, TEDC2, HJURP, PAQR4, IQGAP3, PCLAF, HS6ST2, PLCH2, POLD1, PITX1, PLAU, PIMREG, MROH6, BMP1, AURKB, SUV39H1, GTSE1, SACK1D, TRPV3, SCD, ARHGAP11A, MTSS1, UBE2S, MCM4, MCM10,
PKP3, OAS3, NEURL1B, COL7A1, SLC2A1, DHCR7, CHTF18, PKP1, SEMA3F, PTTG1, SLC37A2, SPAG5, SACK1F, RAP2B, CLDN1, GPX2, SKA1, CDCA2, RARG, GJB5, SMC1B, ACKR3, ANXA8, SOX2, BNC1

Down-regulated or lower (250):
FOLH1, FAR2P2, CXCL5, SH3BGRL2, DNALI1, LRRN1, LDB2, SORBS2, TMEM100, ANKFN1, TMEM139, NPY1R, NR2F2, C3, LRRC4C, GAS2, PAM, EPHA7, DCDC2, BPIFB2, VWA3A, PARM1, KIF12, RUNDC3B, SLITRK4,
FGF9, ANO4, APOD, DNAJC15, RNF150, SULT1C4, ZNF334, SLC23A1, NUDT10, FRZB, IL33, RNASE4, GCNT3, ABCA8, AKAP19, ZNF608, PCDH20, ANO5, CUX2, SRD5A3, SEMA3E, HPSE2, RXFP1, ACADL, MEOX2,
CLDN10, TPTEP1, SLC26A7, CNR1, CHN2, CDH12, ATP1A2, ZNF204P, SCGB1D2, MSX1, PTGER2, GLYATL2, FOXA2, GRIA2, HTR2B, STX18, BORCS7, CXXC4, SCARA5, SLC39A8, TOX3, NAP1L2, EMCN, CA10, PCDHA12,
SH3GL2, SNCAIP, PDE3A, SLC27A6, SOX17, RP11-366M4.11, EFHC2, TMX4, FGA, DPP4, PIP5K1B, TNNC1, HNMT, CALN1, C16orf89, GPM6B, GSPT2, ANO3, LDLRAD1, MS4A8, TSPAN8, SLC35A1, AMY1A, ENPP5, SAA2-SAA4,
ALDH1A2, DACH1, CTTNBP2, RP11-507K12.1, ZNF671, ATP2B2, CNTN3, CD34, CIMAP3, CTB-95D12.1, DEPTOR, NME5, CFAP91, TMEM47, CYP2B7P, ZNF385D, SCGB2A1, CHST4, BCL2L15, ATP6V1B1, UGT2B7, CABCOCO1, CA8, SHH, JAZF1,
CD8B, DDIT4L, MYRIP, ABCG2, PDGFD, CRYM, LHX1, MAP2K6, HGD, CGNL1, STXBP6, TSPAN12, PLEKHS1, AC084219.2, RUNX1T1, ERBB4, PLEKHB1, FCGBP, RGS7BP, RPS25, ENPP3, RP11-65B7.2, STC1, SEL1L3, SLC5A1,
SLC14A1, IQGAP2, FAM3D, CHST6, FGB, CNKSR2, CHAD, MYLIP, SLC44A4, ACSS3, PTCH1, NDNF, NOVA1, PAX8, SGCE, TRIM68, HSD17B11, C1QTNF7, CFAP43, SPRY1, LCN2, THSD4, MOAP1, SCGB3A1, PID1,
SLC46A3, DUSP4, DCAF12L1, GDA, FOLR1, DPP6, RHEX, SLAIN1, ENPP4, FOXA3, PROK1, PPP1R9A, ZNF702P, UBXN10, SCAND3, ZNF211, ITM2A, TMEM132C, PLAG1, ACSL4, HNF1B, CCDC170, ZNF229, CLIC5, VEPH1,
SLC5A8, SAA4, SBSPON, CHRFAM7A, SAA2, JPH3, SLITRK2, ZNF415, NRXN3, MAP9, DMRTA1, CERT1, NLGN1, BBOF1, EDN3, SLC4A4, SCGB2A2, BANK1, GALNTL6, SLPI, GRIA4, MPPED2, RSPH4A, ALPG, BCHE,
SLC34A2, SLC26A4, ZNF540, CCDC160, SAA1, KLHL14, MTURN, GOLGA8N, NDP, SLC6A20, ASRGL1, JCHAIN, MFAP3L, ZNF418, C4BPA, CRISP2, HS6ST3, IL19, MMP7, PROM1, HABP2, ERICH3, CYYR1, RORB, CFTR

Study: GSE113942
